Organism: Rattus norvegicus
Source: Enrichr library DrugMatrix
Set type: genes differentially expressed in rat or human cells and tissues after a compound
Resource: https://ntp.niehs.nih.gov/drugmatrix/

Up-regulated or higher (284):
Abcb6, Abcc3, Abhd14b, Acaa1b, Acaa2, Acadl, Acadvl, Acox1, Acox2, Acsl4, Acsm2, Acss2, Acy1, Adh1c, Adi1, Agpat2, Ahcy, Ak3, Akr1a1, Akr1c14, Akr1d1, Akr7a3, Alad, Alas1, Alb,
Aldh3a2, Aox1, Ap2m1, Apoe, Asgr1, Tat, Atp5mc1, Azgp1, Baat, Bola1, Bsg, Btf3, Ca5a, Cavin3, Cbs, Ccdc47, Ccs, Cd14, Cept1, Ces1e, CES5, Cisd3, Cldn3, Cltc, Cmbl,
Cmpk1, Cnn3, Copb2, Cox19, Cpn1, Cpped1, Cpt2, Crat, Creg1, Creld2, Crot, Csad, Cyb5a, Cyp1a2, Cyp2c6, Cyp2e1, Cyp3a23-3a1, Cyp3a9, Cyp51, Dapk1, Ddc, Decr1, Uox, Dpyd, Dstn,
Dusp3, Ebp, Eef2, Ehhadh, Ephx1, Ephx2, Esd, Fabp1, Fahd1, Fbp1, Fdft1, Fh, Fmo5, Ftcd, G0s2, Gadd45a, Gc, Gclc, Gclm, Gda, Ghdc, Gls2, Glyatl2, Gsr, Gsta2,
Gstm1, Gsta3, Gstt3, Haao, Hadhb, Higd2a, Hikeshi, Hmgcr, Hmgcs1, Hpn, Hprt1, Hrg, Hsd17b12, Hsd17b2, Hsd3b7, Hspa8, Hspb8, Hspe1, Idi1, Inhbe, Ipo7, Irak1, Irf9, Isyna1, Jade1, Khk,
Klf15, Klkb1, Kmo, Kmt2b, Kti12, Lactb2, Lamp1, Lamp2, Lamtor1, Ldha, Lgals8, LOC120101643, LOC120102456, LOC302085, Lss, Macrod1, Mag, Manf, Map2k5, Mat1a, Mbl1, Mcrip2, Mdh2, Me1, Mgst1,
Mif, Mrps27, Mrps5, Msmo1, Mtarc2, Mvd, Mvk, Nedd4, Nherf1, Nipsnap1, Nit1, Nlgn2, Nme1, Npc2, Nploc4, Nqo1, Nr1h3, Nsdhl, Nudt7, Oas1k, Orm1, Osbpl9, Osgin1, Pabir1, Pah,
Pbld1, Pcbp1, Pef1, Pgam1, Pgrmc1, Pigr, Plin3, Pmvk, Pnpla2, Ppa1, Ppcs, Ppif, Ppm1a, Ppm1b, Ppp4r3a, Prdx1, Prelid1, Prodh1, Prodh2, Psma1, Psma2, Psma4, Psma5, Psma6, Psmb3,
Psmb7, Psmc1, Psmc2, Psmc4, Psmc5, Psmd12, Psmd13, Psmd2, Psmd3, Psmd4, Psmd5, Psmd9, Psme1, Psme4, Rab5if, Rack1, Rad23b, Rasl10b, Reep6, Rex1bd, RGD1564906, RGD1565157, Rheb, Rnf139, Rpl10,
Rpl39, Rps3a, Rpsa, Sar1b, Sc5d, Sccpdh, Scp2, Sdf2l1, Selenbp1, Sephs2, Serpina10, Shfl, Shmt2, Slc22a1, Slc22a18, Slc25a20, Slc25a3, Slc27a2, Smad5, Sod1, Sod2, Spp2, Srd5a1, Srsf5, Stard10,
Stbd1, Stmp1, Sult1e1, Sult2a1, Taldo1, Tcp1, Tfrc, Tgm2, Tmed9, Tmem14c, Tmem176a, Tmem205, Tmem97, Tmt1a, Tnfsf12, Tor1aip1, Tprg1l, Tpsb2, Tpt1, Tst, Tubb4b, Ubqln1, Ugdh, Ugp2, UGT1A6,
Unc5a, Ung, Usp14, Usp18, Vdac3, Vtn, Wbp1l, Xylb

Down-regulated or lower (316):
Tsc22d1, Rpl32, Nap1l4, Ndfip1, C2, Cyp4f6, Eef1b2, HIST1H4B, C1qbp, Clns1a, Rnase4, Stac3, Akap4, Rab38, S100a16, Cela1, Aldh6a1, Yipf1, Sdhb, Lamtor2, Lsm5, Mogs, Rcl1, Emc3, Aif1,
Rbis, Ltap1, Cyp3a18, Cfi, Gamt, LOC679725, Gbe1, Pnp, Hao2, Fetub, Clta, Bcas2, Atp5f1c, Tmed10, Smim14, Tmem218, Cyp2c22, Ndufa5, Rpl23, Ang, Selenop, Gck, Itih3, Serbp1, C3,
P4hb, Aadat, Cp, C13h1orf115, RGD1563521, Serpina11, Ldhd, Prph, G6pc1, Pfdn5, Rpl35a, Fabp7, Mgat3, Uqcc2, Fads2, Cdc42, Ca3, Ccdc126, Gmfg, Timm10, C1s, Comt, Nit2, Tagln2, Mrps16,
Rdh7, Zfp36l1, LOC100910973, Lrp1, Cops9, Mrpl41, Tbce, Apoa2, Abcb11, Pts, Lypla1, Cdo1, Lman1, Ndufb8, H1f0, Psmg1, Papss2, Ndufb5, Alas2, Mat2b, Fasn, Amacr, Pkdcc, Depp1, Dpys,
Mrpl16, Prdx4, Ssr2, Zfand6, Rps17, C18h18orf32, Dnajc3, Tob2, Clpx, Selenof, Washc3, Uxt, Hacl1, Pkig, Hsd17b10, Cxcl12, Dcxr, Dhrs11, Eif2s1, Apcs, Cdc50a, Csrp1, Serpind1, Mrps35, Cpt1a,
Wbp2, C9, Cpq, Ppp1r3c, Atp5mc2, Fkbp11, Selenow, Pxmp2, Pecr, Nedd8, Rps7-ps20, Fth1, Lrpap1, Rarres2, Tgoln2, Ssx2ip, Atp5mc3, Tmem50a, Slco2b1, HSD3B, Ctla2a, C4bpa, Cyp2f4, Sec11a, Rps10,
Isca2, Mgmt, Dnajc9, Itih4, Pnrc1, SULT1C1, Cyp2c11, Laptm4b, Nrep, Ces1c, Selenoh, Rps20, Rida, Lipc, Ugt2b15, Atp5mf, Fgb, Psmb4, C1qa, Serpina3n, Popdc2, Ccl6, Uba2, C1qb, Tacr1,
Smpd1, Nme2, Hexa, Tspan12, Nt5e, Col4a1, Txn1, Pemt, Insig2, Rbp1, Pccb, Proc, Pfdn1, Gars1, Cstb, Tmem135, Serpina3m, Lcat, Pc, Glul, Hmgb1, Pck1, Tnfrsf9, Enpp1, Rnaset2,
Mpc1, Naxd, A2m, Egfr, Cul3, Aadac, Maob, Upb1, Msrb1, Tyrobp, Anxa1, Ankrd13c, Pyroxd2, Serp1, Mrpl9, Polr2g, Adipor2, Crem, Sparc, Wfdc2, Cpb2, Icam1, Sert1, Nr1h4, Rpl6,
Plrg1, Retsat, Tmbim6, Gckr, Apoa5, Pdia5, C4bpb, Kynu, Lias, Arap1, Atp6v0b, Tbca, Mrpl28, Use1, Ctsh, Rps15, Ccdc80, Rps8, Ndufv2, Notch2, Txnip, Chst10, Apoc1, Cyp2a2, Cd302,
Dnajc15, Pcolce, Flna, Urod, Ldhal1, Uqcrh, Cideb, Txndc15, Fcna, Bckdhb, Avpr1a, Clec4f, Dnase1l3, Cd74, RT1-Da, Ran, Echs1, Vdac2, Tmed7, Mrps33, Nipsnap3a, Usp3, Tmem256, Mgat4b, Tram1,
Carhsp1, Glod5, Abcc6, Cnot8, Dio1, Mtarc1, Dnajb9, Rnls, Rps19, Cd1d1, Slc25a30, Apoa1, Plac8, Rpp14, Pmpca, C1qc, Adora3, RT1-DMb, Hmgn1, Urah, Echdc2, Fcf1, Plpp3, Rps6, Rpl10a,
Hdac1, LOC690768, Atp5f1a, Grhpr, Serpina3c, Pfkfb1, Serping1, Abhd2, Gk, St3gal6, Plg, Pon1, Amfr, Fndc3a, Mrpl53, Clk4

Set: Quetiapine-500 mg/kg in CMC-Rat-Liver-1d
